CPC006 LOVO 6H-bml-259-80.0
Homo sapiens, Enrichr library LINCS L1000 Chem Pert

Set type: genes differentially expressed after treatment with a drug or compound
Resource: https://clue.io/

Up-regulated or higher (66):
- ACOX3 (acyl-CoA oxidase 3, pristanoyl)
- COPS8 (COP9 signalosome subunit 8)
- ZWILCH (zwilch kinetochore protein)
- AOX1 (aldehyde oxidase 1)
- PAX8 (paired box 8)
- PIGF (phosphatidylinositol glycan anchor biosynthesis class F)
- PTPRC (protein tyrosine phosphatase receptor type C)
- C6orf62 (chromosome 6 open reading frame 62)
- CLCNKB (chloride voltage-gated channel Kb)
- ALDH3A2 (aldehyde dehydrogenase 3 family member A2)
- NR0B2 (nuclear receptor subfamily 0 group B member 2)
- GGCX (gamma-glutamyl carboxylase)
- ZNF132 (zinc finger protein 132)
- PREPL (prolyl endopeptidase like)
- GINS3 (GINS complex subunit 3)
- DDB2 (damage specific DNA binding protein 2)
- KIAA0753 (KIAA0753)
- ATXN10 (ataxin 10)
- POU3F2 (POU class 3 homeobox 2)
- TFEB (transcription factor EB)
- SKP1 (S-phase kinase associated protein 1)
- KNL1 (kinetochore scaffold 1)
- PPAN (peter pan homolog)
- TANC2 (tetratricopeptide repeat, ankyrin repeat and coiled-coil containing 2)
- TM4SF1 (transmembrane 4 L six family member 1)
- RAB27A (RAB27A, member RAS oncogene family)
- NR0B1 (nuclear receptor subfamily 0 group B member 1)
- CYP2A7P1 (cytochrome P450 family 2 subfamily A member 7 pseudogene 1)
- COCH (cochlin)
- AKR1C3 (aldo-keto reductase family 1 member C3)
- NOX4 (NADPH oxidase 4)
- ZSCAN5A (zinc finger and SCAN domain containing 5A)
- DNAJC22 (DnaJ heat shock protein family (Hsp40) member C22)
- TP53BP1 (tumor protein p53 binding protein 1)
- CASP1 (caspase 1)
- KRT31 (keratin 31)
- NCR1 (natural cytotoxicity triggering receptor 1)
- ZNF329 (zinc finger protein 329)
- RAB15 (RAB15, member RAS oncogene family)
- ARIH1 (ariadne RBR E3 ubiquitin protein ligase 1)
- ZSWIM1 (zinc finger SWIM-type containing 1)
- ALG12 (ALG12 alpha-1,6-mannosyltransferase)
- PTPN6 (protein tyrosine phosphatase non-receptor type 6)
- COL6A3 (collagen type VI alpha 3 chain)
- P2RY14 (purinergic receptor P2Y14)
- IDH3A (isocitrate dehydrogenase (NAD(+)) 3 catalytic subunit alpha)
- B4GALT4 (beta-1,4-galactosyltransferase 4)
- HTR5A (5-hydroxytryptamine receptor 5A)
- ART3 (ADP-ribosyltransferase 3 (inactive))
- TOR1AIP1 (torsin 1A interacting protein 1)
- GARRE1 (granule associated Rac and RHOG effector 1)
- ANAPC5 (anaphase promoting complex subunit 5)
- P2RY2 (purinergic receptor P2Y2)
- JUN (Jun proto-oncogene, AP-1 transcription factor subunit)
- MTMR7 (myotubularin related protein 7)
- MYOZ1 (myozenin 1)
- UBR7 (ubiquitin protein ligase E3 component n-recognin 7)
- TALDO1 (transaldolase 1)
- PPARG (peroxisome proliferator activated receptor gamma)
- ZNF821 (zinc finger protein 821)
- HUNK (hormonally up-regulated Neu-associated kinase)
- MRM1 (mitochondrial rRNA methyltransferase 1)
- NRP1 (neuropilin 1)
- TG (thyroglobulin)
- RBCK1 (RANBP2-type and C3HC4-type zinc finger containing 1)
- ZNF83 (zinc finger protein 83)

Down-regulated or lower (87):
ALDOA, ARPC5, ZSCAN16, ACBD3, OSGIN1, SLC29A1, RFC2, ZNRF4, ESRRA, PKLR, PLSCR2, HMOX1, ZNF84, BHLHE41, EDA2R, IARS2, FKBP1A, ZYX, ABCC8, RPA1, ZDHHC11, ZNF839, CLEC1B, RFPL2, SLC30A10,
EPB41L1, ISL1, RPL18, C1QA, BBX, SOX11, AKR1C1, EPS8L1, DUSP7, ACRV1, ERC2, OXCT1, GPR25, AK2, BAHD1, ELSPBP1, PLXNA1, ASIC2, PPIL2, GYG2, POLR1HASP, DAXX, NIPSNAP1, TARBP1, KIFBP,
SLC38A6, ZZEF1, OTUB1, SLC3A2, CDC14A, GPRASP3, GNAS, UGDH, CLN5, ZPBP, BOP1, ARID1A, MIA2, ZP2, LRRC15, LSR, KCNA4, C1QB, ZSCAN12, FGF18, ADCY1, ABCC6, RGS5, MAPKBP1, STAT5B,
CRB1, CSTF1, TM9SF3, HNRNPH2, TP53BP2, KXD1, FOXG1, SSTR3, CD84, TLR5, ZNHIT1, APEH
